Organism: Homo sapiens
Source: Harmonizome dataset Carcinogenome Chemical Perturbation Carcinogenicity Signatures
Set type: small molecule perturbation
Association: gene-small molecule perturbation associations by differential expression of gene following small molecule perturbation
Measurement: gene expression by L1000 assay

Increased expression (86):
PCK2, ITFG1, SLC37A4, SPAG4, CEBPD, CRELD2, DCUN1D4, ACP2, CHAC1, ABCB6, SLC27A3, ACAA1, SARS1, TRIB3, MMP2, LOC102724560, EXT1, ATP11B, TIPARP, SLC25A13, IFNGR2, ASGR2, SAA4, GLRX, CERK,
PMM2, BCKDK, SLC2A2, SHMT2, RTL8A, DPYS, CLEC10A, PPOX, ORM2, HABP2, PMAIP1, USP3, MCTP1, SEMA4C, INHBB, NIT1, GC, INHBE, VPS39, MINPP1, SERPINF2, APOC3, SERPINA7, SUPV3L1, AZGP1,
GCHFR, MOGS, VNN1, MAN2C1, ZNF768, H2BC21, ANGPTL8, IL15RA, LMBR1L, APOB, PHGDH, SERPINA6, APCS, TMEM177, INSIG2, DEPP1, SMUG1, CFHR2, CDCP1, ETS1, THAP4, STX4, DNAJC17, ZFTA, CX3CL1,
AMBP, CARS1, NDST2, H2BC9, MBL2, CELA3A, WDR19, RTN1, PLA2G4A, MTHFD2, STARD3

Decreased expression (76):
HMG20B PCNA CCNB1 CYCS FABP5 COX5A ADRB2 AKR7A2 STMN1 CDC20 DNTTIP2 YME1L1 FASTKD5 ITGB8 RFC2 UQCR10 GINS2 SDHAF3 UPK3B HERC6 KBTBD11 GABPA IQGAP1 LDHD POLE2
SEMA3B SERF1A EIF4A3 HSPA1A ASCC3 ATP5MC1 AP5M1 PGAM2 MAPKAPK3 RBBP4 MCM10 EBNA1BP2 SELENOF CDK1 DNAJC15 RASSF1 PPP2R3C DUSP14 OSTF1 RAB11FIP1 HEBP2 BAG3 TUBB6 CAVIN2 IGFBP7
CCNA2 EIF3I ELAVL1 PDSS1 MYL12B ECD TIPIN TAF9 AQP4 VRK1 OXSR1 ALDH3B1 TENT5A COBL DYNLL1 OAS3 OCLN TJP1 MSN SNRNP25 CLDN18 CKS2 OXA1L DDX39A MX2
GMDS

Gene set: CRCGN016_MCF10A.TP53.M_24H:E01
indole 101.47 um perturbation at 24 h in MCF10A.TP53.M (Carcinogenome)
